Gene list: GSE168596_1_v_3_adiponectin_mouse
Species: Mus musculus (genes given as human orthologs)
Database: Harmonizome dataset RummaGEO Drug Perturbation Signatures
Description: adipocyte wt strain c57bl/6 adipocytes wild type gender male age post natal day vs adipocyte ko strain c57bl/6 adipocytes specific trib1 gender male age post natal day (RummaGEO, )
Study: GSE168596
Link: https://rummageo.com/term-search?q=GSE168596
Set type: drug perturbation
Association: gene-drug perturbation associations by differential expression of gene following drug perturbation
Measurement: gene expression by RNA-seq

Increased expression (784):
WFDC12, TSHR, RDH14, VDAC2, EXTL3, COG2, RAD23B, ATP5PO, AFG3L2, CLSTN3, GSDME, OSCP1, UROD, SDR42E1, COPZ2, LPL, AGL, OTUD6B, EDF1, PEX10, PCK1, RAE1, DCAF4, SDR39U1, NDUFA10,
MAP4K4, GTPBP8, MEGF9, TEKT1, PGRMC2, TNPO3, LMAN2, AEN, CS, DERA, TSPAN5, PIGQ, ATP5PB, GDAP2, METTL27, PPIP5K1, G6PD, NCOA4, RARRES1, GNS, STK40, DMRT2, PPWD1, SMURF1, SLC6A13,
NAPEPLD, RBPMS2, EPRS1, ACOT6, DCT, APP, TRIM29, B4GALT6, UBA3, BBLN, RETN, UQCRC1, MRPL42, EMC4, COX8A, FMR1, MOCS2, RMC1, PCYT1A, SLC25A4, FST, ZBTB43, ANKRD40, TALDO1, STX6,
SLC15A5, STK39, ABHD17C, SUN2, FBXW2, SDHD, PNPLA5, MDH1, TBC1D4, MRPS15, RTN3, CDR2, SUCLA2, PGD, AK3, DAP, C10orf71, SLC18B1, KCTD1, PANX3, LLGL2, ANXA6, CALD1, TCN2, BRINP3,
PARL, EIF2S1, CNOT7, MMGT1, GAB2, FCN1, ANXA1, LAMTOR3, C2CD2L, DLGAP1, ARFGEF1, FBXL4, HSD11B1, MSRB2, SEC22B, SLC25A17, DLD, DLST, SELENOF, FHOD3, UQCR11, NCAM2, SOAT1, TCHH, ZDHHC12,
ZNF385A, KIAA0408, TBC1D13, SLC25A11, DHRS1, METTL22, TRHDE, ATG12, SMYD2, CPNE8, VDAC3, BCKDHA, TMEM45B, ICMT, SNX12, ADTRP, UBQLN4, ATP1A3, PLA2G2E, TNFAIP2, VTI1A, CERS4, STX18, SLC38A7, COP1,
PDPK1, PARVA, TMEM278, MBNL3, LONP2, CACNA2D1, PTK2B, GPRIN3, GRPEL1, LETM1, APMAP, TMEM86A, MRPL10, HERC4, ANKEF1, MGST2, COL12A1, PHYH, NPLOC4, SPIRE1, KCNJ15, DTNA, NDUFAB1, MMD, ST3GAL6,
ALKBH3, YJEFN3, CHRM2, PTER, SPTSSA, PLXNA1, GTF2H5, FAM234A, UQCC1, NAA25, HJV, PPARG, STAMBPL1, ECHDC3, BMPR1B, TBX21, STXBP2, ABCD3, COX7A1, LHFPL2, SH3GLB1, GNAI1, C6, KIF1C, PLCB1,
TCAF1, HSPA12A, PTGR1, PDXDC1, RPE, S100A1, WBP1L, HEMK1, SLC22A15, PITPNB, MFSD8, FITM2, HSDL2, STRADB, DDX28, SELENOI, FGF13, CTDSPL, NEK9, TIMM9, HP, MOGAT2, ATF5, GNAS, ST3GAL3,
RAB9A, SGCB, CACNG7, RCAN2, SRP72, XKR4, LPAR3, GHRL, NSMCE2, PLBD1, KLHDC10, CCDC91, CYCS, PEX7, BOLA3, PDHA1, BSCL2, PPP1CB, MYL4, MIEN1, PDK2, GUF1, B3GALT2, LOX, PEX3,
AMIGO1, ACVR1C, FBXL5, HPS5, GRID1, FBXO9, SLC35B4, GLDC, SELENOP, KLHL22, IDH3A, CYC1, COX11, TMEM45A, FH, KCNK3, TIGAR, LETMD1, OCIAD1, TTC3, LRRC63, STARD5, OCIAD2, RMND1, PALS2,
TAFA2, GCNT2, COX5A, SERPINB2, USP40, ACSL5, ISCU, TMEM216, DGKI, PLA2G12A, AADAC, DTNBP1, ARL16, RAB7A, RASSF3, CISD1, ZWINT, ITGB1BP1, B3GLCT, TBC1D25, TMEM41A, SLC25A19, SLC8A3, ATG10, SLC25A5,
MASP1, AKIRIN1, TNFRSF19, ME2, ILK, CNIH4, CAV1, RASGEF1B, PGK1, GLRA1, DRD1, FAM3C, TMEM177, PSMD8, GSTO1, WDFY2, KCNK2, PTPMT1, MSN, ATP8A1, RAB3D, WASHC5, CIB2, MTCH2, RAB3IP,
MRPL50, DDI2, NPTN, PYURF, LDHB, DCAKD, GORASP2, CGNL1, FOXRED1, LRRC59, BAG1, AP1G2, CYP27A1, ZNF385B, REEP1, DCAF6, DCLK3, PAOX, EIF4B, RBMS2, ACOXL, IKZF1, MRPS9, JAZF1, GOT2,
B3GALT1, COA5, TMEM192, C14orf119, ABCC5, PLPP6, CYP2R1, HEBP2, MLH1, PSKH1, ADIPOR2, NDUFA1, DOCK3, ANK2, FHIP1A, LCN2, IDH3B, TRPC1, GALNS, METAP1, NECTIN1, RNF14, SLC25A46, PDE7A, ACADL,
BKGD, COX6A1, ESRRB, TOMM40L, MFF, PLPPR4, COL5A3, PYGL, ZNF280B, ORC3, TGDS, BHLHE40, SNAP25, ALCAM, RUNX2, COPG1, KCTD3, EIF3A, PAFAH1B2, PHAF1, COQ5, LRRC58, CHCHD10, UBAC1, GLRX5,
TDRD7, FUNDC2, EDEM1, PDHX, PEMT, SLC36A2, ECHDC1, RSU1, COMMD10, COQ6, HSPA14, E2F6, SPATC1, UBL7, ADCY10, LDAF1, SLC7A6, HEBP1, SACM1L, ITGA6, HPRT1, TMEM106B, IDH3G, PDCD6IP, MORC4,
GSC2, ATG3, MYO19, KCTD21, CYP4V2, SLC37A3, PAQR9, RUSF1, HACD1, GCA, LENG1, RAB5B, POU6F1, PCCA, GRB10, CDO1, NDN, DEGS1, YBX3, CLMP, CITED4, PTPA, PPTC7, UQCRFS1, SLC2A12,
HEPHL1, CP, ARHGAP1, UQCRQ, RTN4RL2, EIF4E2, GALNT13, ACADVL, OLFM1, MAP1LC3B, ABHD5, SLC25A26, SIK2, LYNX1, KPNA3, AGPAT1, MRPL1, ZNHIT3, PPIF, SYT12, COQ10A, RBM38, TMEM268, NDUFV3, TIMM17A,
PSPH, ABCD2, SLC16A12, FLVCR2, SLC15A4, MED8, MRS2, SLC5A3, MRPL49, MAP7, SMAP1, GLO1, SLC12A2, ATP5F1A, MARK1, MTX2, SNX7, SLC13A5, SBSN, PUM3, TSG101, KLHL13, FOXQ1, CBS, MPC2,
AIFM1, INPP5J, RBPMS, GDE1, LRRC8B, N4BP2L1, CEP70, SLC13A4, NDUFA9, SLC9A2, SLC19A2, MRPS17, UBQLN1, DNAAF19, HMCES, EPHB6, MICOS13, NDUFB8, SYNGR1, GYS1, PDE5A, NPC1, GID4, NTNG1, OPTN,
MITF, MAPKAPK2, ARRDC2, FLOT2, PRPS1L1, CDCA7L, LMF1, DPY19L1, ATP6V1E1, PAG1, NFATC3, PDE1C, ISG20, PLPP5, BCKDHB, MAN2A2, BNIP3L, ECH1, SDHC, ABHD3, PTPRA, CKS2, TARS3, SUPT3H, NDUFV1,
KMT5A, JADE1, BTD, CD320, CASTOR2, SLC25A35, TPP1, GPRC5C, NATD1, BORCS8, NUS1, SUOX, DHRS7, COG4, KLHL2, SLC19A1, OXSM, SERINC1, ARL8B, MTARC2, MROH1, CHST12, CDC42, MFN2, CLUH,
RBM47, ACP3, HSD17B4, PDCD4, TTC7B, UQCR10, TPI1, ALG14, OSBPL1A, BCL2L13, SURF4, NPEPPS, PPM1A, SHISA2, KLB, PDHB, IMMT, COQ8A, CHP1, RHBDL3, STK16, WIPI1, PGAM1, PCCB, CTR9,
GRPEL2, ZFYVE26, UBL3, CARHSP1, CTPS2, PRR16, USP30, ATPAF2, PEX5L, ISOC2, SLC36A4, NDUFS1, RRAGC, RCL1, PTGFR, EPGN, POLN, AUH, TMEM237, TMEM63A, FAH, DCTN5, GPC4, STMP1, ATP6V1C2,
ENTPD6, GARS1, ADH5, FAM184A, MRPS22, C11orf86, MUL1, CACNG5, OXCT1, TMEM79, SRD5A3, GLT1D1, CCNE1, MAL2, NID2, PEX16, NDRG2, WASHC2C, CNNM2, ATL3, VPS26A, PTS, VDAC1, EFR3A, ACAD11,
UBE2F, IAH1, INSIG2, KCTD15, NAP1L4, USO1, ACO2, FNBP1, MSANTD3, MBOAT7, LIMK2, PSMD14, NXNL1, COQ9, SCN7A, ZBTB32, YEATS4, PCTP, STIM1, MRPS2, WIPI2, CADPS2, MAP6, FAM241A, LPGAT1,
FABP5, COX6C, TMEM38B, MTPAP, NDUFS5, ABHD11, AGBL2, COX5B, RIPK4, AK2, BTF3L4, OXA1L, AHSA1, EMC3, DEF8, HOOK3, DSTN, HSP90B1, SMIM10L1, SLC66A3, ATP5F1C, TMEM165, PIK3CB, STT3B, REXO2,
ELOVL3, SHISA6, PTGR2, BBS12, DLAT, RASEF, NAXD, TLCD4, ORM1, RNF149, KCNC2, PIK3AP1, ATP5F1B, NDUFB7, CDADC1, MRPS6, ELOVL4, MRPL40, MRO, MDH2, ANO10, ATP6V1C1, PRDX5, APOC2, PRXL2B,
TSR1, HGD, GM2A, TEX2, RHOT1, NUDT4, TPD52L2, APOE, CD1D, ZDHHC2, PTGES2, PAK1IP1, FBXO4, RGS7, TNFRSF21, BCAP31, TXNL1, RIMS4, TFG, TMEM135, SLC27A4, ENC1, CAB39, CA5B, ST3GAL2,
UCK1, CUX1, GDA, KDM2B, PRUNE1, CHAC1, CDSN, RNF11, RTN4IP1, QSOX1, COX4I1, MTHFSD, CLSTN2, CHMP4B, SGMS2, PLAGL1, ASNS, DHX32, CXADR, ILF2, APOC4, MAP3K5, FKBP1A, PI4KA, ORC2,
MTA3, PDZD11, MRPL44, S100A11, MAOA, HLX, DNAJC28, YTHDF1, APIP

Decreased expression (1133):
A3GALT2, A4GALT, ABCC9, ABCG2, ABI3BP, ABLIM3, ABR, ACER2, ACER3, ACR, ACSM3, ACSM5, ACTG1, ACTR3B, ACVRL1, ADAM10, ADAM11, ADAMTS2, ADAMTS4, ADAMTSL3, ADD3, ADGRF5, ADGRG1, ADGRL4, ADRA2C,
ADRB1, AFF3, AGAP1, AGBL5, AGER, AGRN, AHDC1, AIF1L, AKT3, ALB, ALDH1A3, ALG6, ALS2CL, ALX1, ALYREF, AMIGO2, AMOT, ANK1, ANKRD12, ANKRD13D, ANKRD33B, ANKRD37, ANLN, ANP32E, APAF1,
APBB1, APBB3, APLP1, APOBEC1, APOBEC3H, APOLD1, AQP1, ARAP3, ARC, ARHGAP15, ARHGAP18, ARHGAP25, ARHGAP27, ARHGAP28, ARHGAP33, ARHGAP39, ARHGAP4, ARHGEF25, ARHGEF39, ARL2BP, ARL4D, ARMCX4, ARRB1, ARSA, ARSG,
ASAH2, ASB13, ASB14, ASB4, ASPM, ASS1, ATOH8, ATP11C, ATP1B2, B3GNT9, B4GALT4, B9D1, BAIAP2L1, BATF2, BBS4, BBS9, BCAT1, BCLAF3, BCR, BEGAIN, BEND4, BEND5, BEX3, BFSP1, BGN,
BID, BIN2, BIRC2, BMP5, BMP6, BMPER, BMX, BOK, BOLL, BPGM, BRD2, BRD3, BRDT, BRIP1, BSN, BTNL9, BUB1B, C1orf116, C1orf54, C1orf56, C1QTNF2, C1QTNF4, C6orf62, C8orf58, C9orf50,
CA4, CA7, CA8, CACNG4, CADM1, CALM2, CAMK2B, CAMKMT, CAMSAP3, CAND2, CAPN5, CARD14, CARMIL3, CASP7, CASP8AP2, CASTOR1, CATIP, CBX5, CBX6, CCDC157, CCDC158, CCDC3, CCDC40, CCDC42, CCDC8,
CCDC82, CCDC88A, CCDC88C, CCK, CCM2L, CCNYL1, CD14, CD274, CD300LG, CD40LG, CD5, CD81, CDC42EP3, CDC42EP5, CDC6, CDH13, CDH19, CDH5, CDH6, CDH9, CDK19, CDK2, CDKL1, CDKN1A, CDR2L,
CELSR2, CEMIP2, CENPC, CENPE, CENPL, CENPT, CEP19, CEP192, CEP83, CFAP251, CFAP74, CGAS, CH25H, CHEK2, CHIC1, CHN1, CHN2, CHP2, CHRNB1, CHST2, CIC, CIDEA, CILK1, CIMAP1B, CIMIP3,
CIRBP, CITED2, CKB, CLDN5, CLEC14A, CLEC1A, CLEC9A, CLIP3, CLIP4, CLSTN1, CLU, CMKLR2, CMPK2, CMTM7, CNBD2, CNGB1, CNN3, CNOT6, CNPY3, CNRIP1, COG3, COL11A1, COL11A2, COL1A1, COL27A1,
COL4A4, COL6A3, COL8A1, COL9A3, COLGALT1, COMP, CORO2B, CORO6, CPAP, CPB2, CPLX2, CPXM1, CPXM2, CPZ, CR1L, CRACR2B, CREM, CRIP2, CRISPLD1, CRISPLD2, CRTAC1, CRY1, CRYBB3, CRYBG1, CRYBG3,
CRYGN, CSF2RB, CSGALNACT1, CSNK1E, CSRP1, CSTPP1, CTBP2, CTLA4, CTNNAL1, CTSK, CTTNBP2NL, CUEDC1, CWF19L2, CXXC4, CYFIP1, CYGB, CYP2F1, CYP4B1, CYREN, CYS1, CYSLTR1, CYSLTR2, CYYR1, DACT3, DAPK2,
DCN, DCP2, DDI1, DDIT4, DDR2, DDX19B, DENND3, DENND5B, DENND6B, DEPP1, DFFB, DGKA, DGKH, DIPK2B, DISC1, DISP1, DLG1, DLX3, DNAAF3, DNAI2, DNAJA1, DNAJA4, DNAJC10, DNAJC17, DNASE1L1,
DOCK9, DPT, DPYSL2, DRC4, DSEL, DUSP26, DYNC1LI2, DYNC2LI1, E2F1, EBF4, ECE1, ECM2, EFCAB14, EFCAB7, EFEMP2, EFHD1, EFNB1, EFNB3, EFS, EGFLAM, EGR3, EIF2AK3, ELAVL2, ELAVL3, ELK3,
ELK4, ELOVL5, EMCN, EML6, EMP2, ENAH, ENDOD1, ENGASE, ENOX1, ENPP3, EPAS1, EPB41L4A, EPHA4, EPHB3, EPHX1, EPOP, EPOR, ERG, ESAM, EVA1B, EVA1C, EVL, EVPL, FABP7, FADS1,
FAM107A, FAM110A, FAM111A, FAM13C, FAM171A1, FAM181B, FAM20C, FAM76A, FAM76B, FANCB, FANCD2, FANCI, FAT4, FAXC, FBLN5, FBXL12, FBXL7, FBXO17, FBXO39, FEM1C, FER1L6, FEZ1, FGD1, FGD5, FGF11,
FGF16, FGF7, FGFR1, FHL5, FILIP1L, FLI1, FLT1, FMN2, FMNL1, FNBP1L, FNBP4, FNDC11, FNDC5, FNIP2, FOXC2, FOXP3, FRAT1, FUCA1, FUT2, FYN, FZD5, FZD6, FZD7, G2E3, GADD45B,
GADD45G, GALNT10, GALNT12, GALNT15, GALNT18, GALNT7, GAS6, GASK1B, GCC1, GFI1B, GFOD1, GGTA1, GIMAP8, GIT1, GJD3, GLCE, GLG1, GLI3, GNAT3, GOLGA7B, GPC1, GPHA2, GPIHBP1, GPR34, GPR82,
GPSM2, GPX3, GSC, GSN, GSTT1, GUCY1A1, H1-8, HAP1, HAUS3, HAUS5, HCLS1, HDAC11, HDAC4, HDAC7, HDC, HDGFL3, HDX, HELZ2, HERC6, HES1, HEXIM1, HID1, HLF, HMGCS2, HNRNPA1,
HNRNPDL, HNRNPH3, HNRNPR, HOXB6, HOXB7, HOXB8, HOXB9, HOXC4, HOXC5, HPCA, HPSE2, HRCT1, HS6ST1, HSD11B2, HSD17B11, HSD3B7, HSPB9, HSPG2, HTR2A, ICAM1, ID2, IDS, IER5L, IFI27L2, IFI35,
IFIT2, IFITM5, IFNLR1, IFT56, IFT57, IFT80, IGF2R, IGFBP4, IGFBP5, IGFBP7, IGLON5, IGSF3, IL11RA, IL15, IL17RB, IL18BP, IMPDH2, INF2, ING1, INHA, INKA1, INMT, INPP1, INTS13, INTS8,
IP6K2, IQCN, IRF1, IRF7, IRF8, IRF9, ISG15, ITGA1, ITGBL1, ITM2B, ITPR3, ITPRID2, ITPRIPL2, ITSN2, IZUMO1, JADE2, JAM2, JDP2, JUNB, KALRN, KANK3, KANSL1L, KBTBD8, KCNE4, KCNE5,
KCNG2, KCNH2, KCNJ14, KCNQ4, KCTD12, KDM3A, KDR, KIAA1217, KIAA1614, KIF23, KIF3C, KIFC3, KITLG, KLF7, KLHL23, KLHL3, KLHL30, KRT222, L3MBTL1, LAG3, LAMA3, LAMA5, LAMP1, LBH, LCTL,
LDB1, LDB2, LEF1, LGI4, LHFPL1, LHX6, LIFR, LIG1, LIMA1, LIMCH1, LIPA, LIX1, LIX1L, LMBR1L, LMCD1, LMO1, LMO2, LMO7, LMTK1, LNX1, LNX2, LOXL1, LPAR6, LPCAT1, LPIN3,
LRIG1, LRP4, LRP5, LRRC49, LRRC70, LRRC8C, LRRK1, LRRN4, LRRTM1, LSAMP, LTBP3, LUM, LURAP1, LY6E, LY96, LZTS1, MAB21L1, MADD, MAML2, MAMSTR, MANBA, MANSC1, MAP1A, MAP2, MAP2K6,
MAP3K12, MAP3K3, MAP4K2, MAPK12, MAPT, MARK2, MARVELD2, MAX, MCC, MCM4, MEF2C, MEIOB, MEOX2, MEPCE, METRN, MEX3A, MFSD2B, MGAT4A, MICAL1, MIDN, MLLT6, MMRN1, MMRN2, MORN2, MPG,
MPP2, MPP4, MPZL1, MRAS, MRLN, MRTFB, MSH5, MSL2, MSMP, MTMR10, MTR, MTSS2, MUSTN1, MXD4, MXRA8, MYBL1, MYLIP, MYLK, MYO5C, MYO7A, MYZAP, NAP1L5, NASP, NAV1, NCKAP1,
NCKAP5L, NDC1, NEBL, NECAB2, NEU3, NEURL1, NEURL1B, NFATC1, NFATC2IP, NHSL2, NIBAN1, NKAIN1, NLGN2, NMI, NNAT, NNT, NOVA1, NOX4, NPC1L1, NPR1, NPR2, NQO1, NR3C2, NR4A1, NR5A2,
NTM, NTN5, NUB1, NUCB2, NUF2, NUP210L, NXPE2, NXPE4, NXPH4, ODF4, OGFR, OGN, OLFML1, OSBPL5, OSBPL6, OSR2, OTUB2, OXSR1, P2RX3, P3H2, P3H4, PALLD, PANX1, PAPSS2, PARP10,
PARP12, PARP14, PARP2, PATJ, PATZ1, PCDH11X, PCDH17, PCDH19, PCDH20, PCDHB14, PCDHGC3, PCGF2, PCIF1, PCNA, PCOLCE, PCSK1, PCSK6, PDE11A, PDE12, PDE1B, PDE7B, PDE9A, PDGFA, PDGFC, PDGFD,
PDGFRA, PDIA5, PDLIM4, PECAM1, PFKFB4, PGGT1B, PGM1, PHACTR1, PHC1, PHF14, PHF21A, PHF21B, PHLDB2, PHLDB3, PIK3R3, PIM3, PIP4K2A, PIPOX, PITPNC1, PIWIL4, PJA1, PJVK, PKHD1L1, PKP4, PLA2G4C,
PLCL2, PLD2, PLEKHG3, PLEKHG5, PLGRKT, PLK2, PLLP, PLOD1, PLOD2, PLPP3, PLPP7, PLPPR3, PLSCR2, PLTP, PLXDC2, PM20D1, PNLDC1, PNPLA1, PNRC2, POC1B, PODN, POFUT4, POGLUT1, POLA2, POLK,
POLM, POLR2I, PON1, POPDC2, POSTN, PPFIA4, PPIL6, PPP1R10, PPP1R16B, PPP1R18, PPP3CA, PPP4R3A, PRDM1, PRDM11, PRDM5, PRKAB2, PRKD2, PRKX, PRNP, PROB1, PROM1, PRPF4, PRPS1, PRR32, PRRT1,
PRTN3, PSD3, PSMA1, PSMB8, PSMB9, PSTPIP2, PTGDS, PTGER4, PTGS1, PTH1R, PTK2, PTK7, PTMA, PTPDC1, PTPN3, PTPRB, PTTG1, PWWP2A, PXDN, PYGM, QSOX2, RAB27A, RADIL, RALGDS, RAMP2,
RARRES2, RASAL2, RASGRP3, RASL12, RASSF9, RBL1, RBM24, RBM43, RBP1, RC3H2, RCOR2, RCSD1, REC8, RERG, RFLNA, RFTN2, RFX5, RGN, RGS6, RHOBTB1, RHOBTB3, RHOJ, RIGI, RNF122, RNF31,
RNFT2, RO60, ROBO3, ROCK1, ROR1, RPAIN, RPRML, RPS6KA5, RRAD, RRM1, RSAD2, RSPO1, RTN4RL1, RTTN, S100A6, S100B, S1PR1, S1PR4, SAMD10, SAMD15, SAMD9L, SAMHD1, SAXO2, SBK2, SCMH1,
SCML2, SCN3A, SCNN1A, SCNN1G, SCPEP1, SCTR, SDF4, SDK2, SEC14L1, SEC16B, SELP, SEMA4C, SEMA4G, SEMA6A, SEMA6B, SEPTIN4, SEPTIN8, SERTAD1, SETDB2, SEZ6, SEZ6L2, SFXN4, SGK1, SGSM2, SH2D3C,
SH2D4A, SH3D19, SHANK1, SHANK3, SHFL, SHROOM1, SHROOM2, SHROOM4, SIDT1, SIK1, SIPA1L2, SLC16A11, SLC16A4, SLC16A9, SLC22A17, SLC23A3, SLC24A1, SLC24A2, SLC25A12, SLC26A2, SLC27A2, SLC2A9, SLC38A3, SLC38A4, SLC39A10,
SLC3A1, SLC41A1, SLC44A1, SLC4A11, SLC66A2, SLC6A6, SLC7A8, SLCO2B1, SLITRK4, SMIM1, SMIM24, SMIM3, SMTN, SNAI1, SNCAIP, SNCG, SNN, SNRK, SNTB2, SNTG2, SORBS2, SOX17, SP100, SP4, SPAAR,
SPARCL1, SPATA6, SPATS2L, SPIDR, SPMIP4, SPNS2, SPON1, SRARP, SRCIN1, SRGN, SRMS, SRPX2, SRSF3, SRSF4, SSBP2, SSC5D, ST8SIA4, ST8SIA6, STAP2, STARD9, STBD1, STC1, STING1, STX11, STX3,
STXBP5, SULF1, SULT1A1, SUN1, SUV39H1, SWAP70, SYT7, SYTL2, TAL1, TAP1, TAP2, TAPBP, TAPBPL, TASOR2, TBC1D16, TCEA2, TCF7L1, TCF7L2, TCIM, TEK, TEKT5, TESC, TESMIN, TET1, TFR2,
TFRC, THBD, THBS4, THOC6, THSD7A, THSD7B, TIMP3, TIMP4, TJP1, TKTL1, TLE4, TLL1, TLR3, TMCO6, TMEFF2, TMEM123, TMEM176A, TMEM176B, TMEM182, TMEM191C, TMEM252, TMEM255A, TMEM47, TMEM67, TMEM87A,
TMOD3, TMPRSS2, TMSB10, TMTC1, TNC, TNFRSF10B, TNFRSF14, TNFRSF25, TNFRSF4, TNFRSF9, TNFSF10, TNFSF12, TNFSF13B, TNRC18, TNRC6C, TOB1, TOB2, TOPORS, TOR3A, TOR4A, TP53BP1, TPH2, TPK1, TPM3, TPO,
TPST1, TRABD2B, TRDMT1, TREX1, TRIM21, TRIM24, TRIM25, TRIM26, TRIM39, TRIM41, TRIO, TRIP10, TRPV1, TRPV3, TSC22D1, TSHZ2, TSPAN13, TSPAN6, TTC39B, TTC6, TTLL13, TUBGCP2, TUT4, TWIST1, TXLNB,
UACA, UAP1L1, UBA7, UBD, UGT3A1, UNC5B, USHBP1, USP11, USP43, USP49, USP54, VANGL2, VAV2, VAV3, VCAM1, VIL1, VILL, VIP, VSIG2, VSTM4, VTN, VWA3A, VWF, WASF2, WDR62,
WDR86, WEE1, WFDC1, WIPF1, WNK2, WNK4, WSB1, XAF1, XXYLT1, XYLT1, YES1, ZC3H10, ZC3H4, ZC3H7B, ZCCHC24, ZDHHC18, ZEB1, ZFP37, ZFPM2, ZFTA, ZMYND8, ZNF205, ZNF221, ZNF251, ZNF280D,
ZNF287, ZNF362, ZNF513, ZNF667, ZNF703, ZNF711, ZNF740, ZNF827
